Organism: Homo sapiens
Source: PTMsigDB
Category: sites that change under a treatment, curated by PhosphoSitePlus

Proteins with sites that go up (74):
- ACACA (acetyl-CoA carboxylase alpha): S80 up; PMID 20068231, 23418352
- ANAPC1 (anaphase promoting complex subunit 1): S688 up; T291 up; S355 up; S377 up; S341 up; PMID 14657031, 18420821, 20068231
- ANAPC2 (anaphase promoting complex subunit 2): S534 up; PMID 14657031, 18420821
- AURKA (aurora kinase A): T288 up; PMID 18032922, 21878642, 21785464
- BARD1 (BRCA1 associated RING domain 1): T394 up; S391 up; PMID 15855157, 20068231
- CDC16 (cell division cycle 16): S560 up; T581 up; PMID 14657031, 18420821, 20068231
- CDC23 (cell division cycle 23): T562 up; PMID 14657031, 18420821, 20068231
- CDC27 (cell division cycle 27): T205 up; S426 up; T446 up; PMID 14657031, 18420821, 20068231
- CDCA8 (cell division cycle associated 8): S219 up; PMID 20803554, 20068231
- CDK1 (cyclin dependent kinase 1): T161 up; PMID 19158392, 20068231
- CEP55 (centrosomal protein 55): S425 up; PMID 16198290, 20068231
- CFL1 (cofilin 1): S3 up; PMID 20190821, 20068231
- CHEK1 (checkpoint kinase 1): S286 up; S301 up; PMID 18983824, 20068231
- CKAP2 (cytoskeleton associated protein 2): T579 up; T597 up; S628 up; PMID 19369249, 19641375, 20068231, 20458174
- CKAP4 (cytoskeleton associated protein 4): S17 up; PMID 15703217, 20068231
- COPA (coat protein complex I subunit alpha): S173 up; PMID 19415658, 20068231
- CSNK2B (casein kinase 2 beta): S209 up; PMID 16335537, 20068231
- DLG1 (discs large MAGUK scaffold protein 1): S158 up; PMID 19066288, 20643107, 20068231
- DSN1 (DSN1 component of MIS12 kinetochore complex): S109 up; PMID 20471944, 20068231
- EIF2A (eukaryotic translation initiation factor 2A): S506 up; PMID 19415658, 20068231
- ESPL1 (extra spindle pole bodies like 1, separase): S1126 up; PMID 12771378, 17974570, 16868023
- FOXK2 (forkhead box K2): S428 up; PMID 20810654, 20068231
- GORASP2 (golgi reassembly stacking protein 2): T225 up; T222 up; PMID 11408587, 20068231
- H1-4 (H1.4 linker histone, cluster member): S36 up; T146 up
- H1-5 (H1.5 linker histone, cluster member): T11 up
- H2AX (H2A.X variant histone): S139 up
- HDAC5 (histone deacetylase 5): S278 up; PMID 22865920, 20068231
- HNRNPU (heterogeneous nuclear ribonucleoprotein U): S59 up; PMID 20068231, 25986610
- HSF1 (heat shock transcription factor 1): S326 up; PMID 25811962, 20068231
- IARS1 (isoleucyl-tRNA synthetase 1): S1047 up
- ILF3 (interleukin enhancer binding factor 3): T592 up; PMID 19415658, 20068231
- IREB2 (iron responsive element binding protein 2): S157 up; PMID 18574241, 20068231
- JUN (Jun proto-oncogene, AP-1 transcription factor subunit): S63 up; PMID 12221076, 20068231
- KIF22 (kinesin family member 22): S427 up; PMID 12727876, 20068231
- LIG1 (DNA ligase 1): S66 up; S76 up; PMID 10523317, 20068231, 12851383
- MAD1L1 (mitotic arrest deficient 1 like 1): S428 up; PMID 20068231, 26550600
- MAP2K1 (mitogen-activated protein kinase kinase 1): S218 up; PMID 25811962, 20068231
- MAP2K2 (mitogen-activated protein kinase kinase 2): S222 up; PMID 25811962, 20068231
- MAP4 (microtubule associated protein 4): S787 up; PMID 9398320, 20068231
- MCL1 (MCL1 apoptosis regulator, BCL2 family member): S64 up; PMID 17463001, 20526282
- MPLKIP (M-phase specific PLK1 interacting protein): S93 up; PMID 17310276, 20068231
- MYO1C (myosin IC): S408 up; PMID 19415658, 20068231
- NCKAP5L (NCK associated protein 5 like): S436 up; S447 up; PMID 20068231, 26549230
- NDEL1 (nudE neurodevelopment protein 1 like 1): T219 up; T245 up; S242 up; PMID 12556484, 20068231
- NPM1 (nucleophosmin 1): T199 up; T234 up; T237 up; S4 up; S254 up; PMID 15190079, 12058066, 20068231, 15358159, 19415658
- NUP98 (nucleoporin 98 and 96 precursor): S608 up; S612 up; S839 up; PMID 21335236, 20068231
- P0C0S8: T120 up
- PBK (PDZ binding kinase): T9 up; PMID 16291951, 20068231
- PLK1 (polo like kinase 1): T210 up; PMID 15611664, 15713655, 20068231
- PPP1R12A (protein phosphatase 1 regulatory subunit 12A): T696 up; PMID 15003930, 15281089
- PSMA5 (proteasome 20S subunit alpha 5): S16 up; PMID 19415658, 20068231
- PTPN2 (protein tyrosine phosphatase non-receptor type 2): S304 up; PMID 15030318, 20068231
- RAD9A (RAD9 checkpoint clamp component A): T292 up; PMID 12734188, 20305300
- RAN (RAN, member RAS oncogene family): S135 up; PMID 20805321, 20068231
- RANGAP1 (Ran GTPase activating protein 1): S428 up; S442 up; PMID 15037602, 20068231
- RBM4 (RNA binding motif protein 4): S86 up; PMID 19415658, 20068231
- RIC8A (RIC8 guanine nucleotide exchange factor A): S502 up; PMID 19415658, 20068231, 24466196
- RMI1 (RecQ mediated genome instability 1): S284 up; PMID 20068231, 26556339
- RPA2 (replication protein A2): S23 up; S29 up; PMID 19671522, 20068231
- RPL12 (ribosomal protein L12): S38 up; PMID 19415658, 20068231
- RPS6KB1 (ribosomal protein S6 kinase B1): S447 up; T444 up; PMID 15208671, 12586835, 20068231
- RUNX1 (RUNX family transcription factor 1): S276 up; S303 up; PMID 17015473, 17023045
- SIRT2 (sirtuin 2): S368 up; PMID 17516032, 18332217
- SP1 (Sp1 transcription factor): T739 up; PMID 18199680, 22266860
- SQSTM1 (sequestosome 1): S272 up; T269 up; PMID 20974803, 20068231
- STMN1 (stathmin 1): S16 up; S25 up; S38 up; S63 up; PMID 7775478, 8125092, 20068231
- SUGT1 (SGT1 assembly cochaperone of MIS12 kinetochore complex): S331 up; PMID 22869522, 20068231
- TMPO (thymopoietin): S424 up; PMID 19415658, 20068231
- TOP1 (DNA topoisomerase I): S10 up; S21 up; S112 up; PMID 18408216, 20068231
- TP53 (tumor protein p53): S15 up; S315 up; PMID 11244509, 12860987, 20661218
- TP53BP1 (tumor protein p53 binding protein 1): T1609 up; S1618 up; PMID 20068231, 24703952
- TTK (TTK protein kinase): T676 up; PMID 18083840, 18545697
- VIM (vimentin): S56 up; PMID 16629900, 20068231
- YY1 (YY1 transcription factor): T378 up; T348 up; PMID 19793915, 20068231

Proteins with sites that go down (1):
- CDK2 (cyclin dependent kinase 2): T14 down; Y15 down; PMID 16546994, 20068231, 15136770

Signature: NOCODAZOLE
